CRCGN016_MCF10A.WT.HP_24H:B11
Homo sapiens, Harmonizome dataset Carcinogenome Chemical Perturbation Carcinogenicity Signatures

chrysene 31.07 um perturbation at 24 h in MCF10A.WT.HP (Carcinogenome)

Set type: small molecule perturbation
Association: gene-small molecule perturbation associations by differential expression of gene following small molecule perturbation
Measurement: gene expression by L1000 assay

Increased expression (16):
NR3C1, KLHL21, NOTCH1, CXCR4, RRS1, NOL9, TMEM109, VGLL4, CCL2, FST, EVL, KHDC4, KAT6B, TCEA2, TIPARP, OLFML2B

Decreased expression (12):
CYCS THAP11 ARID4B CANT1 DUSP14 ACAA1 MSMO1 NCAM2 ARL5A SLC11A2 ATP6V0B PKIG
